Set: Esrrg Deficiency mouse GSE8199 sample 665
Species: Mus musculus
Database: Enrichr library Gene Perturbations from GEO
Study: GSE8199
Set type: genes differentially expressed after knockdown, knockout, mutation or overexpression of the named gene
Resource: http://www.ncbi.nlm.nih.gov/geo/

Up-regulated or higher (344):
3930401B19Rik, Sarnp, Mdh2, Snrnp27, Fabp5, Ndufa12, Vdac3, Myl12a, Oxct1, Gdi2, Fermt2, Tpi1, Crip1, Anxa5, Fhl2, Serinc3, Gm5805, Rpl14-ps1, H3f5, Nppa, Zfp36l1, Hmgcs1, Ciao2a, Rps28, Myadm,
Rps27a, Serinc1, Rpl38, Cnn1, Klhl41, Eef1a1, GM19558, Gm6402, Hars1, Akr1a1, Lsm4, Mest, Cdk2ap1, Qrich1, LOC100503721, Hspa8, Pkig, Acta2, Kpna2, Gm13363, Actb, Prkaca, Thbs4, RAB1, Rps12,
Rpl17-ps10, Vcl, Perp, Ppp1ca, Cd164, Rps3a1, Dennd5a, Mpc1, Gm4596, Pam16, Cct7, Cox20, Fgl2, Sem1, Tuba1b, Myoz2, Canx, Hmgb1, Cdc123, Atp5pf, Mpc2, Ndufb4c, GM3601, Chsy1, Igfbp5,
Rps20, Lgals1, Emcn, Ndufb5, Sec23a, Ndufa5, Rab5if, Ntan1, Hnrnpk, Cnn3, Gng10, Nutf2, Calm1, Cstf2t, LOC100047604, Klhl13, Ivns1abp, Mylk3, Cbx3, Cpe, Ero1a, GM20253, Cmpk1, Ptgfrn, Emp1,
Col5a2, Ywhae, Gsn, Bri3, Calr, Pgk1, Klhl9, Rpl7, Akap12, Fhl1, Got1, Phldb2, Hspb6, H1f0, Dbi, Fam120a, Cisd1, Col3a1, Ppia, Mlf1, GM19420, Csrp2, Ran, Rhoq, Corin,
Eif1, Timm44, Vapa, Mdh1, Gm6788, Ccng1, Cycs, Lamp2, Rpl31-ps12, Nme2, Ppp1r14c, Tbx20, Srsf5, Vim, Cyb5a, Clic4, Cst3, Gm3150, Rpl39, Rps6-ps2, Rhoa, Sorbs2, Morf4l2, Hif1a, Psmb4,
Psmd6, Uqcrb, Limd1, Pdlim3, H2az1, H3f3b, Gm12191, Rps13, Serbp1, Ankrd1, Rps24, Sumo1, Tomm20, Tuba1a, Gm13430, Snx17, Atp5mj, Ppp2r1a, Ehd4, Fam81a, Rpl8, Ndufb6, Rps15a, Myl7, Tmsb10,
Ube2d3, Taf9-ps, Npm1, Dlat, Oat, Srl, Mdk, Tprg1l, S100a1, Pfdn1, Acta1, Atp5pb, Myh6, Rheb, Matr3, Scd2, Hnrnph1, Ndufa1, Cetn3, Gm14419, Sox4, Fth1, Rpl37rt, Gask1b, Rpl31-ps17,
Atp5if1, Cdh11, Naca, Eif4a2, Eid1, LOC630855, Hsp90b1, Ywhaq, 1200016E24RIK, Sptssa, Rpl22l1, Gm14057, Col6a2, Gm9790, Mt2, Rpl35, Ndrg4, Rps19, Ppa2, Sfr1, 3000002C10Rik, Qdpr, Naa20, Cfl2, Trim47,
Brk1, Sh3bgr, Ctps1, Eif4g2, Gm4076, Antxr2, Nmrk2, Rpl10, Tmem70, Vbp1, Plagl1, Septin7, Hnrnph2, Itm2a, Eef1b2, Tsc22d3, Hacd1, Rpl32, Ctsl, Pcbp1, Rps4x, Actr3, Msrb3, Ccni, Ifitm2,
Snrpe, Calu, Tmsb4x, Cdh2, Tmem176b, Btg1, Gyg1, Bex1, Ppp1r3c, Skp1, Smpx, Rpl9, Abracl, Gm5526, Fundc2, Rpl14, Rpl22, Ybx3, Vps35, Rbm7, Trim63, Postn, 1200015M12Rik, Mff, Atp5f1b,
Grsf1, Rbbp4, Eif5a, Coxfa4, Cox7a1, Hey2, Tgm2, Dek, Hmgn1, Tceal8, Ckb, Copb2, Atp5mc3, F2r, Marcks, Dpt, Pdlim5, Ssr3, Atp5po, Swi5, Dync1i2, Fkbp9, Dstn, Ndufb10, Hadhb,
Acat1, Rps11, Dhrs7c, Cox5a, Dynlrb1, Hnrnpab, Gm16409, Casq1, Ppp2ca, Tubb2b, Tpt1, Lum, Ndufa13, Ctnna1, Ppp1cb, Hbb-b1, Gm11847, Morf4l1-ps1, Uqcrh, Hspa9, Myl1, Fstl1, Serpinh1, Lamtor1, Slain2,
Rpl13a, Rpl17-ps9, Atp5mk, Rpl36a, Fhod3, Tnnt2, Dnajc15, Rbbp7, Rpl15, Gja1, Rps2, Hmgn2-ps1, Gm19579, Erdr1x, Rab5a, Hbb-b2, Cox6c, Lbr, Rpl34

Down-regulated or lower (256):
Actr3b, Rpl18a, Psma4, Mcee, Lmod2, Kcne1, Mrps21, Gm10709, Snrpd2, Ptgds, Crip2, Ybx1, Pcna, Rpsa, Aurkaip1, Mrpl23, Ap2m1, Gm16374, Slc25a3, Rps18-ps6, Tbcb, Fdx1, Actc1, Mrps28, Mrps35, Gm10221,
H2ac23, Fmc1, Cox6a2, Ndufv3, Tomm7, Fabp3, Idh2, Ubxn1, Sub1, Nup62, Cdc37, Pam, Prdx3, Polr2l, Tmod1, Rps14, Atp5f1e, Rps3, Tnnt1, Sap18b, Glrx5, Suclg1, Ndufs2, Timm8b, Ech1,
2810025M15Rik, Gpi1, Hspb2, Ufc1, Rplp0, Eef1a2, Ndufb9, Phb1, Vegfb, Tnfrsf12a, Ndufa3, Higd2a, Bsg, Rplp2, Ndufb7, Idh3g, Rpl4, Eef2, Efnb3, Gm8225, Cpt1b, Phpt1, Bcam, Rnaset2a, Hadha,
Myl4, Rps23, Oaz1-ps, Ndufs1, Rpl11, Pdha1, Gm2710, Eno1b, Slc25a5, Rps26, Clic1, Mrps16, Psmd8, Ndufb8, Vdac1, Sec61b, Naxe, H19, Mcrip2, Rpl36al, Uba52, Kdr, Galt, Gatd3a, Hint2,
Olfml2b, Fam162a, Sdhb, Serf2, Dctpp1, Ldhb, Chchd2, Rpl37a, Banf1, Hopx, Vps28, Gapdh, Gpx3, Eci1, Klhdc3, Rabggtb, Pomp, Hspb1, 6720475J19Rik, Rps5, Mki67, Rack1, Cox5b, Cyc1, Acadm,
Mybpc3, Stub1, Etfa, Pgam2, Ndufs7, Ube2s, Ndufv2, Grpel1, Timm23, Aprt, Ranbp1, Rps15, Ntn1, Ube2c, Pdhb, Ckmt2, Reep5, Selenoh, Tnni3, Prc1, Adprhl1, Mtres1, Rplp1, LOC100044627, Tnni1,
BC094435, Ccnb2, Rpl27a, Elp5, Alad, Gpx4, Nono, Psmc3, Ppib, Hcfc1r1, Ubb-ps, Nedd8, Rps17, Gm10335, Mrpl43, Timm13, Sf3b5, Ap2s1, Casq2, Gsta4, Bex3, Manf, Hspd1, Hsp90ab1, Tma7,
Sumo2, Rps27rt, Nt5dc2, Uqcrc2, Cox8a, Rpl28, Mif, Anapc5, Oaz1, Eif3c, Timm17a, Psmb3, Anp32a, Smyd2, Hadh, Etfb, Hba-a2, Sox18, Tmem71, Ncbp2as2, Acadl, Sap30, Aifm1, Rpl26, Cox6b1,
Rasl11b, Sumo3, Iqschfp, Cited1, Mrpl40, Acadvl, Atp5f1a, C1qbp, Ldha, Tcp1, Eno3, Timm10, Rpl19, Fxyd1, Drap1, Pln, Tmem41a, Rpl41, Mb, Smdt1, Bltp2, Apoo, Psme1, LOC100503055, Lclat1,
Cdc34, Pkm, Saraf, Pebp1, Atp5mc1, Ndufb3, Rtraf, Mpi, Rpl35a, Fitm1, Stmn1, Phf5a, Ndufs3, Myh7, Rpl23, Popdc2, Chchd4, Psmb5, Dmac1, Cd81, Ctsd, Gm12508, Eln, Aco2, Rps6-ps4,
Pygm, Acaa2, Grhpr, Myl2, Psmb6
